Gene set: CPC012 NPC 24H-spb02303-10.0
Species: Homo sapiens
Database: Enrichr library LINCS L1000 Chem Pert
Set type: genes differentially expressed after treatment with a drug or compound
Resource: https://clue.io/

Up-regulated or higher (40):
- CYP1A1 (cytochrome P450 family 1 subfamily A member 1)
- ATXN7L1 (ataxin 7 like 1)
- ADCY2 (adenylate cyclase 2)
- SUGCT (succinyl-CoA:glutarate-CoA transferase)
- HAGH (hydroxyacylglutathione hydrolase)
- GYS1 (glycogen synthase 1)
- ACTL7B (actin like 7B)
- HRH3 (histamine receptor H3)
- ARHGAP32 (Rho GTPase activating protein 32)
- ACTL8 (actin like 8)
- ARHGAP33 (Rho GTPase activating protein 33)
- GALR3 (galanin receptor 3)
- HEMK1 (HemK methyltransferase 1, mitochondrial release factors N(5)-glutamine)
- CHIC2 (cysteine rich hydrophobic domain 2)
- AP3S2 (adaptor related protein complex 3 subunit sigma 2)
- EGR1 (early growth response 1)
- FAS (Fas cell surface death receptor)
- GDI2 (GDP dissociation inhibitor 2)
- ZNF589 (zinc finger protein 589)
- CYB5R4 (cytochrome b5 reductase 4)
- EIF5A (eukaryotic translation initiation factor 5A)
- ABLIM1 (actin binding LIM protein 1)
- EPB41L2 (erythrocyte membrane protein band 4.1 like 2)
- APOE (apolipoprotein E)
- APOBR (apolipoprotein B receptor)
- DDB2 (damage specific DNA binding protein 2)
- P4HTM (prolyl 4-hydroxylase, transmembrane)
- TBC1D9B (TBC1 domain family member 9B)
- DGCR6L (DiGeorge syndrome critical region gene 6 like)
- DFFB (DNA fragmentation factor subunit beta)
- CLEC7A (C-type lectin domain containing 7A)
- ARMCX6 (armadillo repeat containing X-linked 6)
- DHTKD1 (dehydrogenase E1 and transketolase domain containing 1)
- GRN (granulin precursor)
- HADHB (hydroxyacyl-CoA dehydrogenase trifunctional multienzyme complex subunit beta)
- ANK1 (ankyrin 1)
- CSNK1G1 (casein kinase 1 gamma 1)
- PPP1R17 (protein phosphatase 1 regulatory subunit 17)
- GCAT (glycine C-acetyltransferase)
- HBB (hemoglobin subunit beta)

Down-regulated or lower (67):
ABR ACTL7A ALDH3A1 ALDH3A2 AOX1 AREG ATP1B1 BEX4 BTF3P11 C2CD2 CCHCR1 CCL19 CDH3 COPS7B CXCR5 DDX31 DHRS7 EIF4E FERMT2 GUF1 IDUA IKZF4 INPP5B IPO7 KATNA1
KCNK5 LIMK1 LIN7A MLEC MPP3 MPZL1 MYCBP2 NALF2 NENF NOS2 NPAS2 NPEPL1 NPTN NR4A3 NRSN2 NRTN NSUN6 NTRK2 NUP88 OPRM1 PHKA1 PLEKHH3 PNMA2 PPP2R5D PRPF4
REEP4 RPA1 RREB1 SLC26A1 SMC3 SNX7 SYNRG SYT11 TAF6 TBC1D1 TCP11L1 TM4SF1 TMT1A UBR7 YIPF1 YRDC ZNF362
